Organism: Homo sapiens
Source: Harmonizome dataset LINCS L1000 CMAP CRISPR Knockout Consensus Signatures
Set type: gene perturbation
Association: gene-gene associations by differential expression of gene A following perturbation of gene B
Measurement: gene expression by L1000 assay

Increased expression (250):
CHAC1, IFI6, IFI27, ASS1, MX1, ISG15, S100P, THBS1, SNAI2, JAG1, TIMM22, STC2, CDKN1A, IFIT1, SUPV3L1, DDIT3, FTH1, EIF2S3, XIC, IL1R1, NT5E, AKR1C2, BIK, ASNS, H2AC6,
HSPA2, IFI44L, CASP2, PRKAR2B, GNAI1, CFB, THBS2, ECM1, G0S2, ACKR3, AOC1, LCN2, IFIT3, STK39, CHST15, MYRF, BAMBI, IFITM1, F3, GADD45A, SQSTM1, NID2, CXCL8, PLXNA1, CEMIP,
IFRD1, BCAS1, LAMA3, SLC38A2, SGCE, LARP6, FST, ATF4, ADIRF, AMIGO2, EIF5A, SEMA3C, SLC38A1, GARS1, C14orf132, CEBPG, TUBB2B, SCPEP1, LOXL2, ARHGEF2, GPX2, PSAT1, L1CAM, SAT1, WARS1,
TIPARP, PLXNB2, FGF1, KRT23, MAP1LC3B, TXLNA, SARS1, SLC7A11, H2BC5, SST, IRF7, DDIT4, SIK1, COL11A1, TUFT1, SPRED2, EFHD1, SLC12A2, PLAU, GREM1, DSP, GPR137B, PARP12, NPIPB3, NDRG1,
CD9, JUP, MFAP3L, CFD, MT1X, RSAD2, ASAP2, TWIST1, PTGS2, LGALS4, NFATC3, RTN2, HLA-B, UCHL1, MUC13, WSB1, CLC, SCGB2A1, ANKRD11, MX2, HERC6, AKR1C1, SEMA5A, VNN1, ABCG1,
CRISPLD2, COL6A3, HTRA1, SLC30A1, PPP1R16B, CD74, TAP1, PYCARD, PFKFB3, PDGFD, ADM, HSPA6, HERPUD1, CA2, SFRP4, PLAAT3, OAS2, KRT19, NUAK1, ZNF91, DSE, HSPA1A, SLC7A5, PLLP, SEMA3B,
GAS6, IRF9, GCNT3, MAFG, RIGI, SLC7A1, STC1, LGALS3BP, TFPI2, TUBB2A, TPBG, IER5, GSTM3, DNAJC6, SLC3A2, SYT1, STT3A, DCN, SLC18A1, SOX9, RUNX1, OASL, AREG, NEAT1, KRT20,
KLF5, CAMSAP2, ECM2, ATF3, IGF2R, TRIM29, PERP, POLR2D, PDGFRA, COLEC12, COMP, BTG1, LRRC8D, IFIT2, COPG1, HMOX1, LPAR1, ABCA8, DOCK9, PER2, HSPA9, OLFML2A, INA, DLX5, CYP1B1,
DKK1, MAP1A, IL1B, PCK2, MKNK2, RRAGC, LAMB1, IFIH1, FN1, CLIP2, MVP, RND3, SLC2A10, SLC2A6, COL5A2, CDKN1C, GBA1LP, RNASET2, CTBP2, CEBPB, INAVA, BMP2, KIF13B, MMP3, SGK1,
AKAP12, RTCA, PDZD8, DNAJB9, IRF1, MUC5AC, INHBB, CDH11, DDX3X, OAT, NFE2L1, ANGPTL2, TGFA, CRISP3, ANK2, ZNF395, TRIM8, BICC1, TRIB3, GSDMB, ZNF423, EPS8L2, STK38, UPP1, THBS3

Decreased expression (249):
HOPX, KIF20A, FABP7, RAD23B, RPS4Y1, BIRC5, EIF1AY, CCNA2, AKAP7, LMNB1, IMPA2, NUSAP1, SFTPA2, PLK1, KDM5D, TNC, CCL19, SELL, PRC1, SOX11, SFTPB, MGP, PCLAF, NR2F2, CENPU,
MAD2L1, HMMR, SFTPD, SKIC8, NME4, SUB1, NEK2, DLGAP5, NT5DC2, TMEM158, AMD1, TYMS, SFTPC, SPTSSA, COQ2, DCK, STMN1, OIP5, ASF1B, POLE2, CDCA3, MSMO1, DEPDC1, TACC3, NUCKS1,
PDLIM3, SUV39H1, HMGB2, NETO2, ASPM, TOP2A, UBE2S, NCAPD3, AQP4, CAPZB, ANOS1, CEP55, NEIL3, SPC25, APOC1, ODAM, PBK, SLC27A5, BCHE, ALDH1A2, GTPBP8, GNG10, LTA4H, HMGB3, CD99,
LGALS13, PRPF19, GSTT1, HPF1, LMO3, SRSF1, THYN1, NFIB, DUT, PTTG1, RUFY3, GSTA4, FBXO11, IDI1, KIF18B, TAF15, ARL5A, SAP30, TMEM38B, CDK1, ELP1, PFDN5, COL4A3, RACGAP1, CD59,
GINS2, MAGEA12, AMH, MS4A6A, MB, DCPH1, PSIP1, GRB14, TACSTD2, TGM2, ELP5, LIG1, MPZL2, TMSB15A, GZMK, ARPP19, MAGEA3, ANP32E, RBM3, DHCR7, HAUS4, PRMT1, TTK, FBXO5, PBX1,
NES, H2AX, SPINK2, HSPA14, CETN2, LTF, RAPSN, NMU, EPAS1, CKS2, SNX10, ITGAE, UQCR10, HSD17B6, SLC15A2, COMMD10, ZNF22, KIF4A, TSPAN6, FAM216A, KIF11, BUB1, KIF14, CDC25C, CHPT1,
METRN, ST3GAL6, PRKCB, TMX1, CENPF, FIS1, RLIG1, FMO3, RHOA, C4BPA, H2AZ1, PLN, PDZK1, NDUFB6, COPS4, TPX2, HADHA, NRN1, DBF4, TFDP1, CCL21, SHCBP1, VBP1, PSMD10, IL27RA,
KIF23, DDX3Y, PKIA, CCNF, C7, TTN, CNR1, MELK, PARPBP, RRM2, NHERF1, MKI67, SELENOT, LMNB2, MCUB, ANAPC15, ADGRL3, TFPI, CSPG5, IL32, CCNB2, PPA2, TMOD1, ASF1A, HPGD,
DLST, IL13RA2, TSEN2, TLCD3A, UBE2C, ZNF589, FEN1, ENO2, ELAVL1, GGH, GTSE1, DAZAP1, EZH2, HOXA5, SNRPB, SMC2, RNASE6, PSMD3, G6PD, CXCL13, PAFAH1B3, PRDX2, GRIA2, TRMT5, ARPC5,
CDKN3, MPI, OXSM, SPDL1, IQGAP2, SIAH2, ICMT, HMG20B, EMP2, COX6A2, SLC37A4, PGAM1, NPM3, TNFAIP8, SKP2, E2F8, KIF20B, ADAMTS3, TMEM255A, CADPS2, CSRP3, HMGCS1, PAGE4, HMGB1

Gene list: EIF2B4
eukaryotic translation initiation factor 2B, subunit 4 delta, 67kDa. Eukaryotic initiation factor 2B (EIF2B), which is necessary for protein synthesis, is a GTP exchange factor composed of five different subunits. The protein encoded by this gene is the fourth, or delta, subunit. Defects in this gene are a cause of leukoencephalopathy with vanishing white matter (VWM) and ovarioleukodystrophy. Multiple transcript variants encoding different isoforms have been found for this gene. [provided by RefSeq, Jul 2008] (NCBI Entrez Gene Database, 8890)
Link: https://ncbi.nlm.nih.gov/gene/8890
